LJP008 A549 24H-MK-1775-3.33
Homo sapiens, Enrichr library LINCS L1000 Chem Pert

Set type: genes differentially expressed after treatment with a drug or compound
Resource: https://clue.io/

Up-regulated or higher (12):
IER5, CDKN1A, PHLDA2, ATF3, KRT23, PLPP3, AMOTL2, ZMAT3, TACSTD2, GPX3, GADD45A, DDX3Y

Down-regulated or lower (3):
CDC25A, DTL, SNAP25
